# Human CD4+Tlyphocytes 52 years vs 61 years GSE62373 aging:181

Organism: Homo sapiens
Source: Enrichr library Aging Perturbations from GEO
Set type: genes differentially expressed between older and younger samples
Resource: http://www.ncbi.nlm.nih.gov/geo/

Up-regulated or higher (328):
ADORA2B ENPP4 NPDC1 CRY1 SNORD48 TSLIG3A MSTO1 IDI1 NOP58 KAT2B RNF10 IER3IP1 RANBP2 ZNF91 APOBEC3A SNAP23 DUS3L ACTR5 H2BC4 HP1BP3 TECPR1 SLC35A3 SF1 KDM3A ESCO1
KTN1 POLR1C SBNO2 TFB2M RAN NOCT SLC39A8 STXBP2 CCNH CREBRF STRAP SPI1 CLK4 PIP4K2C THUMPD2 DDX21 MEIS3P1 SNORD14A BTBD1 IFRD1 SEC14L2 BCL9L YAE1 GOLGA8B PIGB
PARP15 RBM26 SNORA33 PCSK1N PRMT2 IFNG KIF21A POR SNORA70 ILDR1 LAG3 AZI2 PTGDS WDR55 EID3 B4GALT5 AGA SRP72 RBM3 ASTE1 IKZF5 ATF1 MMP9 KLHL20 TMEM119
MED11 ZNF700 NFIL3 SNORD14C EBLN2 ZNF791 YBX3 LONRF1 H2BC3 NOMO3 PTBP2 GPR137B MAP3K8 PRC1 RRP15 SLC2A14 FAM76B GZMM VAMP3 SRI NLRC5 CCDC86 TENT4B NR1D2 RBM25
ACSL1 LTV1 CHST13 HNRNPA3 MFF ZNF324 ACCS HNRNPA1P33 SESN3 POLR2B DHX38 GNG2 AMT GRINA SNORD33 PLOD1 BBC3 G3BP2 SNORD54 SNORD25 KHNYN TUFT1 CLK1 NIT2 QTRT1
PCDHB19P IL4R UBA6 ZNF502 AMDHD2 ARHGEF35 TUT4 SH3TC1 ALYREF NAPA TPM3P9 TSPYL2 GFOD1 AMY2B LDLR SNORD73A WRN GOLGB1 CTSF NAAA PPFIBP2 PRKCB THOC1 PCF11 STT3B
METTL14 LAPTM4B PAQR3 RRN3 DUSP8 PI4KAP1 NSRP1 AFF4 NELL2 KATNIP MSC CSGALNACT2 GPCPD1 CD55 ADNP PPIB NAA50 SNORD31 CITED2 RRAGD FCRL6 WASHC4 EID2 ZNF83 CCT6B
ADGRG1 RLF CHD1 PNMA3 SNORD36C ZNF683 PRF1 ZBTB11 AQP9 DUSP6 HLA-DRB1 COPS4 GOLGA4 SEPTIN1 FGFBP2 PICALM SLC16A6 PLCD1 GNLY PTGS2 CD8A RNASEH2B FAM53A HDAC4 CCT6A
SCML1 AMD1 RNF145 OR2A9P CEMIP2 C18orf32 BCOR SLC44A5 PRPF31 DEFA1B RIOK3 PELI2 S1PR5 HMGN2 NAA60 NUP133 CTR9 PJA2 ABHD5 TBC1D2B JAK1 IMPDH2 BSDC1 ATP8A1 ETFBKMT
NR4A2 NCF2 NPIPA1 ATL2 THBS1 TBL1XR1 PCGF5 PIK3CB LONP1 MVD SKIC3 HES4 WDR75 CREBZF AP1G1 KLHL24 NKTR LRRC8C NAE1 RBBP7 VRK1 SNORD14D HECA CISD2 UHRF2
LOC101928370 GJB6 NME4 USP25 SMN2 MYH3 SNORD36A TAPT1 SNORD46 EPHX2 ALG9 SERP1 SIK1 ETV3 PNISR MYB MED23 CASP8 GTSF1 SBDSP1 RCL1 LMLN RRP12 NAMPT KLHL2
YEATS4 DUSP16 ITGAM NCBP1 NOLC1 PSTPIP2 FOSB DPP4 B3GNT2 ZBTB43 SLC38A1 CEP95 SNORD13 MT1E DYNC1LI1 ENOSF1 N4BP2 STRADB CRIP2 HDGFL3 RYBP ABCE1 DENND10 TXK H1-2
RHOB OTULINL HTR2A PIGH ITPRID2 PPIA SENP2 EIF3J SNORD22 HIF1A UBA2 ETF1 PPRC1 MAN2B1 SNORA25 ELL2 ITGA4 XPO1 GSTM3 H4C5 ING2 SRSF11 DCAF4 USP3 CALU
PKN2 ATAD2 SLC39A10

Down-regulated or lower (272):
VNN1, CRACR2B, COX17, LOC401052, DEFB123, VAMP8, EHMT2, JAML, ATP5PF, TMEM186, PRR15L, SS18L2, FHOD1, SLC35D2, NDUFA12, OR52D1, PCMT1, RWDD2B, CISD1, DIPK1A, COX7A2, CASTOR3P, CCZ1B, RARRES2, PSMA6,
PLA2G3, CD1C, COX6B1, MRPL14, PSMB3, UQCRQ, ATP5MF, ZNHIT1, PPM1M, OR51M1, WDR59, CRISP2, TRIM16L, ODF4, SPRYD3, DDX17, GLIPR1L2, HERC2, NOP53, CENPK, INSM1, EHF, SEMA6B, RPS27, PSORS1C1,
RAB6B, TSPAN31, ZHX2, WASH7P, GVINP1, TPSG1, GLIPR2, EGR1, RPL39, TFAP4, ACTN1, FAM170B, IFITM1, TMBIM4, GCM1, LIPC, TARP, RPS9, STS, PHGDH, OR2W3, SLC7A6OS, CD300C, KYAT1, ALDH9A1,
DNAJB13, PYCARD, SAE1, RPL18A, TEDDM1, ANPEP, IFI27L2, MDGA1, NBPF9, ELMOD3, SERF2, HOXB6, UBB, DPYSL4, LCE1B, MRPL17, SYNGAP1, NT5C, ZNRF3, MAS1, GBP4, DNAH7, SLC2A8, ATP1B2, WDR86,
CD52, MT1F, ARHGEF15, TXNIP, ARPC3, EOMES, SLC67A1-AS, HNF1A, NOSIP, NDUFA1, WDR77, PAFAH1B3, TLCD1, ZC3H6, DNAJC5G, TMA7, S100A1, FMO2, RNF39, ARMC7, MYOM2, THEM6, CLECL1, OR2W5, NDUFA3,
CHST1, SOX4, ZNF285, STRA6, RPS10, MROH2B, HBG1, RPL35A, LRRC41, LYRM2, VWA7, PYM1, ASNSD1, STAT2, YWHAH, HS6ST2-AS1, ITM2A, NIT1, KRTAP9-3, GDAP1L1, CSRP2, POMC, RGS14, COA3, HDDC3,
TBL2, SPAG7, TSPAN18, PLD2, VAX2, TIMM10, IRX6, RPS14, COL20A1, RPL27A, NMT2, MYL6, NEDD8, OR4C13, ESPL1, S100A11, PAX9, ISL2, DUSP23, POU5F2, OR51V1, PHLDB1, C22orf23, POLD4, NDUFS7,
RPLP2, GBA1LP, H2AC4, GIMAP4, VPS37D, PEA15, FEV, ZC3H18, CD3G, RPS23, NDUFB2, DPYSL5, ICAM3, CD300LF, DZANK1, LACTB2, PADI1, COL1A1, VSX2, PTAFR, DCST1, GZMK, HCN3, CLEC12A, DAD1,
SIPA1L3, LDLRAP1, SLC2A6, SPTAN1, SMG8, MSN, TNFRSF9, C6orf15, KCTD21, MCMBP, LGALS12, TMEM207, RPL21, SERPINE2, CELSR1, GNL3L, TMEM258, MYH4, ADCY3, KCNH4, NUDT17, LOC101927691, ARHGEF2, NDUFB5, GSK3A,
HOXB1, IRF1, CDH15, PINK1, S100A4, RPL35, ARHGEF40, KRTAP19-6, ICAM2, MUCL3, CAP1, AGT, HUWE1, IGF2BP1, TMEM160, H2BC11, CKLF, MYOZ1, UBN2, PHOSPHO1, E2F2, OR52B6, CAMK1G, GTPBP4, ATP5F1EP2,
PLEK, NAP1L5, CYP4V2, CD300A, OXLD1, RP1L1, IDO2, CPSF1, MFAP4, ECSIT, RPS29, SWT1, CCDC167, TTC1, GSTT1, FAM163A, RBPJL, C8orf34, TAS2R5, MKRN3, KRT1, C11orf24

Study: GSE62373
